Organism: Homo sapiens
Source: Enrichr library RNAseq Automatic GEO Signatures Human
Set type: genes differentially expressed between conditions of a GEO RNA-seq study

Up-regulated or higher (250):
RNF217, GNAI1, CPNE4, FAM13A, ZNF655, HLA-DOB, STIM1, PLA2G4A, GYPC, ADD3, KANK1, RARRES1, TPM2, APOBEC3C, ARAP3, GSDMC, GSPT2, SH3RF3, EHF, PRSS12, PCSK5, CTSZ, AKT3, VSIR, BICC1,
NCOA7, SULT4A1, PDE4B, C11orf86, FXYD5, NEK9, NCCRP1, MELTF, BHLHE41, ITGB8, OSBP2, DSG2, SLPI, HIBADH, GABARAPL1, SCNN1A, CNN3, ITPRIP, RNF145, FSTL1, KIRREL1, RAC2, PTPRM, IFI16, SLC44A5,
AVPI1, ATP6V1B2, MSLN, GNA15, YOD1, EPSTI1, LAMB1, GNG12, TMEM139, SLC16A1, DAPK1, CBLC, PIK3C2G, UBE2H, TBX18, SFRP1, ITGA6, SYT8, TLR1, CLMP, SERPINB2, TBC1D3, PSMB8, RBFOX2, CSGALNACT1,
CLIP4, TDRP, GRAMD1C, ALS2CL, IRX1, CHP1, ADGRL2, ROBO3, EFNA5, CPS1, NRP2, TRIM2, TK2, LDHB, VEGFC, TCEAL8, RCN1, JPH2, SDCBP2, QRFPR, CEBPD, LIMCH1, MMP14, CRAT, CDC42EP3,
MVP, BTG3, NIPSNAP2, LY75, ZC3H12C, NBL1, PDGFC, MEAK7, ARHGEF34P, PLS3, FAM114A1, ANXA1, ARHGAP18, CAVIN1, CALD1, AKR1B1, CDK14, NLGN4X, PTK2B, PDK4, PSCA, MSN, TCEAL9, SATB1, PADI2,
PEX6, ADAM12, EFNB1, MDFI, CASP4, ITPRIPL2, CCDC9B, ADGRF1, FOXF2, TSPO, SLC25A37, CYP4F12, CYBRD1, OSBPL3, KRT15, SPRY2, IDH1, PDE4D, RAB34, KLF13, ZNF395, PGAP4, HOXA9, PGM1, TGFBR2,
ZNF214, GPX1, RYR2, TRIP10, GABRQ, S100P, LEMD1, FAM135A, PAPPA, ARHGDIB, CASP3, ACADM, IL36R, SDHAF3, EIF2S3B, KLF5, EGFR, MT1E, TM4SF1, SH3PXD2B, EMP1, TRIM29, CPNE8, TNNI2, EPDR1,
ALDH3A1, STAC, TLR6, C3, DMBT1, SMOC1, LY75-CD302, DTX4, LY6K, AGPS, MAP3K5, ETS1, KCNQ3, VILL, GABRE, IGF2BP3, RASAL2, BCAR3, ZBTB18, SKAP2, NTN4, ZNF502, KRT81, LCP1, S100A6,
LAMB3, MICALL1, EVA1A, ALDH1A3, KCNN4, CASP1, TWIST2, RBMS3, IGF2BP2, APOL6, TFCP2, TNFRSF10D, LPXN, CHST3, TINAGL1, SACK1F, CST6, NNMT, IL20RB, LRIG3, CXCL1, SH3GLB1, GSTP1, CDCP1, SGCE,
PTGES, MET, TMBIM1, ROR1, ATP10D, CARD16, MMP28, VPS35L, KRT7, PITX1, TUSC3, PDLIM4, TOR4A, C1orf116, DSE, ZSCAN23, MOCOS, P3H2, GBP1, TGM1, SLC66A2, ANPEP, TLR4, TSPAN2, COL17A1

Down-regulated or lower (250):
ABAT, ABCC8, AC005477.1, ACKR3, ACSS3, ADAM11, ADAMTS17, ADAMTS19, ADAMTS20, ADCY1, ADRA2C, AKR1E2, AMZ1, ANKRD34B, ANOS1, APPBP2, ARHGAP44, ARMCX1, ARMCX2, ARMCX3, ARMCX6, ASCL1, ASCL2, ASCL5, ATP2A3,
ATP8B2, ATP9A, AUTS2, BAGE2, BATF, BCAS3, BMP7, C14orf132, CA4, CACNA1H, CACNG4, CADM1, CALCR, CAPN9, CBFA2T3, CBS, CCDC170, CCDC83, CDKN2A, CDKN2B, CDYL2, CFAP47, CHD5, CHST10, CLDN3,
CLSTN2, CMPK2, COL6A1, CPA6, CRABP1, CTC-575D19.1, CTD-2245F17.3, CXCL12, CYP19A1, DCDC2, DDX43, DHX40P1, DIP2C, DMRTA1, DNAJA4, DSCAM, DSCAML1, DTNA, ECEL1, EEF1A2, EEIG2, EFR3B, ELFN1, ELOVL2, ENPEP,
ENPP1, EPHA7, ESR1, FBP1, FHL1, FSTL4, GALNT12, GFRA1, GLDN, GLRA3, GNA14, GPR143, GPR158, GPR27, GREB1, GSC, GSTM3, GUCY1B2, H4C6, HCK, HEATR6, HENMT1, HEPHL1, HLA-DQB1, HLA-DRB5,
HTR1E, IGFBP5, IGFBPL1, IGSF1, ITM2A, KCNF1, KCNJ8, KIF1A, KIF28P, KNDC1, KRT19, LDAH, LDLRAD4, LIN7A, LONRF2, LPCAT1, LYPD6, MAGED4, MAGED4B, MAGEE1, MAGEH1, MAPT, MARCHF10, MCF2L, METRNL,
MREG, MSMB, MTND3P22, MTSS1, MUCL1, MYB, MYH14, NAP1L2, NBPF4, NBPF5P, NCAM2, NCOA3, NECAB1, NEXMIF, NHLRC1, NKD2, NOC2LP1, NPR1, NR2F2, NRCAM, NTSR1, NUP210L, NUS1P2, OLFM1, ONECUT1,
ONECUT2, OSR2, PAPSS2, PARD6B, PCDHB3, PCDHB8, PCDHB9, PCSK1N, PDGFRL, PDZD4, PDZRN3, PGR, PKP1, PLCB1, PLXNA4, PM20D1, POTEKP, PPM1D, PPM1E, PRELID3BP3, PREX1, PRLR, PRPH, PSMD6, RAB30,
RAB31, RAB39B, RAMP3, RASGRP1, RET, RGS22, RP1-131F15.2, RP11-180P8.5, RP11-478L17.1, RP11-51L5.5, RP11-556O9.3, RP11-557C9.1, RP11-88E18.1, RPS6KB1, RUBCNL, SCUBE2, SDK2, SFMBT2, SGCG, SIDT1, SLC12A5, SLC12A7, SLC16A6, SLC17A9, SLC24A3,
SLC25A24P1, SLC2A10, SLC39A6, SLC4A10, SLC7A2, SLC9A2, SMTNL2, SOX2, SOX3, SPTSSB, ST3GAL5, SYT10, SYTL2, TAFA5, TATDN2P3, TBC1D3K, TBX2, TCHH, TDRD1, TFF3, TINCR, TM4SF18, TMEM150C, TMEM47, TPTE,
TRIM37, TRIQK, TSHZ3, TSPYL5, TTC39A, TUBA5P, TUBB8P1, TUBBP5, TUBD1, UBE2QL1, UCP2, UGDH, USP32, XBP1, ZFP3, ZIC4, ZNF217, ZNF287, ZNF418, ZNF433, ZNF440, ZNF736, ZNF737, ZNF879, ZYG11A

Gene list: Differential Gene Mcf10A Mcf7 GSE71862 1
Study: GSE71862
